Silenced gene: CAVIN3
Species: Homo sapiens
Database: CM4AI KOLF21J CRISPRi Gene Perturbation Atlas, Harmonizome

Up-regulated genes (225):
ABTB3, ACTA1, ACTR3C, ADAMTS9, ADGRE1, ADTRP, AMER2, ANKRD30A, ARR3, ARSB, ATP2B3, ATP6V0A2, ATXN3, AZGP1, B3GNT3, B9D1, BARX1, BDKRB1, BDP1, BPIFC, C1orf105, C1R, C2orf81, C7orf57, C8orf48,
CASQ1, CATSPER4, CCDC154, CCDC27, CD8B, CDCA7, CDH10, CDK14, CFAP65, CFAP73, CFAP95, CFAP97D2, CHEK1, CIITA, CIZ1, CLDN2, CLIP4, CNR2, COL17A1, COX7B2, COXFA4L2, COXFA4L3, CPO, CST4, CTSF,
CTSO, CTSS, CYP19A1, CYP27B1, DDC, DPH6, EHF, EIF3L, EMCN, ENO4, EPCIP, EXOC3L1, EXOC3L4, EZHIP, FAM240B, FAM43B, FBXL22, FCMR, FGF19, FIMP1, FLAD1, FLG2, FOXC1, FOXF2, GAL3ST2,
GALNT5, GCOM1, GFI1B, GLI4, GLIPR1L2, GNG7, GOLGA8R, GPR180, GPR21, GPR26, GPR61, GPS1, GREM2, GRIA2, GRIFIN, GYPB, H4C12, HAS1, HAUS4, HCRTR1, HLA-DQA2, HLA-G, HS3ST6, IFNGR1, IL37,
IL4, IRAG2, ITGBL1, KCNE2, KCNN4, KLHL27, LDLRAD2, LILRB4, LITAFD, LKAAEAR1, LOC124900192, LOX, LRRC10B, LRRC26, LRRK2, LTB4R2, LVRN, MAGEB1, MAGEC3, MMP13, MMP20, MRI1, MS4A5, MST1, MUC5B,
MYL4, MYORG, NAT1, NDP, NMBR, NPIPA3, NR4A3, OC90, OR14A2, OR1B1, OR1L8, OR56B2, OR8D4, OVCH1, OVOL3, P2RY6, PAG1, PAX3, PCDHA1, PCDHGA3, PCSK1, PDCL2, PENK, PFDN6, PKD1L1,
PLA2G2C, PLEK, PLG, PLN, PRG4, PRLHR, PRR35, RANBP3L, RGS4, RIMBP3C, RNASE9, RSPH4A, S1PR5, SCN4B, SERF1A, SERPINA11, SERPINA6, SERPIND1, SFTPB, SLC22A6, SLC22A8, SLC25A53, SLC37A3, SLC39A12, SLC5A6,
SLC7A4, SMIM43, SPACA7, SPATA32, SPI1, SPINK6, SPNS3, SPRR1B, STARD6, STK36, STRC, STXBP5, STYXL2, SULT2A1, TAF6L, TARS1, TBX20, TBXA2R, TDRD10, TGM1, TGM6, THSD1, THSD8, TLR8, TMC1,
TMEM132C, TMEM156, TMEM235, TMEM86A, TNFRSF13B, TNFRSF19, TOP6BL, TPPP2, TRPV5, TRPV6, TSPAN16, TSPAN8, TTLL6, TUBA3D, TUBAL3, TUBB1, UTP20, VPS8, VTCN1, WDR87, ZBED6, ZCCHC3, ZIC3, ZNF254, ZNF281
